# RNF170

Organism: Homo sapiens
Source: CM4AI KOLF21J CRISPRi Gene Perturbation Atlas, Harmonizome

Up-regulated genes (218):
ATP6V1C1, RIMBP2, RPL3L, CHAMP1, GPR82, LRRK2, PDF, RCVRN, VTN, PFN4, FKBP5, SYNPO, MAL, IKZF3, NCCRP1, IAPP, C6orf163, UTS2B, CLEC4G, F2R, GABPA, SOX15, SDR42E2, EYA2, PRRT4,
ZNF575, SERPINB3, TSPAN1, HLA-DRB1, ZC3H12D, SERPINE1, YPEL4, CLEC5A, TEX26, XKR7, SLC22A6, KLHL35, PRCD, P2RX2, ZNF804B, NPPC, ZNF735, VMO1, SMIM36, MMP13, GPR85, ACADL, THSD1, MROH2B, CCDC28B,
P2RY8, RUMY1, BAHCC1, ZBTB24, TSHR, EP400, MLANA, TSKS, TNFRSF25, NPIPB11, ENTPD4, IFT70A, NUDT19, C17orf113, H4C13, LAMP3, KLK5, PRR22, CHRNA6, ASB9, ZC3HAV1, RFC3, PSD2, SLC48A1, LIMK1,
ITGA1, C11orf42, ACKR5, CD48, GRHL3, SLC39A4, MYL7, LRRC51, PRRT1B, DNAH10, TFPI, BEX3, PRKDC, NPIPA8, ALX3, GSTM4, CYSRT1, SUN3, SNX31, S100B, CIROZ, SPINT4, ELMO3, CCDC63, CDC42EP3,
ANKRD55, RXFP1, KAZALD1, LRRC61, AADAT, TMEM175, G0S2, PABPC5, KNG1, SCO2, S100A1, PAPLN, CPLANE2, PPARA, GNG4, ITPKA, ANO3, PNLIPRP2, NPIPB15, CTSO, PDCD1LG2, TMC3, LGALS7B, H2AP, TMA7B,
H3C1, KCNT1, SCN2A, VCX, TBPL2, P2RY13, CD320, GPR68, SRRM4, LY6S, TMEM170A, POLR1F, TAFA4, TNFSF10, FFAR4, CD200R1L, ZNF774, CST4, PGK2, SLFN13, TMPRSS11D, CCDC92, STARD5, HSD17B13, TEX52,
CCDC194, KCNH4, OR2A1, HSP90B1, PCDHGB1, FMO3, PCDHGA12, BIRC3, GPRC5A, PRG3, KCNK4, JOSD2, EDN1, TRPC7, PIERCE2, BMP2, DNAJC22, MYO19, GADD45B, TEKTL1, ERG, COL9A2, GPR162, ZNF813, NPFF,
GGTA1, BTLA, PADI4, TIMD4, LPA, RSPH3, INHBB, PSME2, EMCN, ABCA9, RNF8, EPHA7, RNASE6, SHCBP1L, FAM86B1, MBOAT4, ERVK3-1, ZXDB, TBCE, SLC37A2, GSTT4, HMGCLL1, NAV3, FOSB, BTNL9,
LCN2, HAVCR2, DEPP1, P2RX7, CXorf38, PRSS3, KHDC3L, ZNF471, KRTAP13-4, TPM3, DCAF12L2, GAGE10, CDCA5, TMIE, RRAD, MKRN3, TGM6, CEP43
